Organism: Homo sapiens
Source: Enrichr library RummaGEO DrugPerturbations 2025
Set type: genes differentially expressed after treatment with a drug or compound
Resource: https://rummageo.com/

Up-regulated or higher (1656):
PCNX2, POM121C, PARG, LCE1B, POC1B, RAP1GAP2, PLXNA1, ACOT11, BAIAP2L1, GDF15, RRM1, KLHL22, HSD17B7, AKAP9, KLHL24, NIPAL1, STAT1, C12orf76, CEP170B, LRRC1, GK5, ACSS2, HECTD2, LRRC56, TP73,
WDFY2, IFI16, THBS2, ZSCAN30, TM7SF2, OLR1, ESM1, DOCK9, CCR7, HDAC9, IKBIP, ESYT2, PLCL2, AMOTL2, TEX9, ST14, DTNB, MDGA1, MAD1L1, RRAGB, ZNF761, DNM1, KLHL25, TAF1, SLC25A25,
HEG1, ERV3-1, SH2D2A, TBC1D15, SPESP1, SLC47A1, FAM8A1, MDM2, UMODL1, TGFBR1, USP37, MVB12B, LYPD6, ASRGL1, BRI3BP, DLG5, AMOTL1, PELI3, ARPIN-AP3S2, TEP1, OSBP2, STAT2, TSNARE1, DUSP8, GYG1,
GAA, CD99L2, LYNX1, BBS7, AGBL5, TAB3, IGSF9B, ZBTB21, KHK, ZXDC, ACHE, GALNT12, KDM6A, FXYD3, ADCY1, GUF1, CPEB4, LNPEP, RCCD1, ATP6V1A, ANXA4, USP40, ZNF250, GLUL, NLRP1,
RCAN1, E2F7, MYH16, TBCEL, DNAJB2, ERN1, MTNAP1, ANKRD13B, MIB2, SP4, VAMP8, PHYHIP, ZNF83, CRYAB, CBX5, SOCS4, DSPP, PNPLA2, CORO2A, REXO2, ABTB1, PROSER2, C1GALT1, PLXNA3, GPR137C,
CRISPLD2, OSBPL11, CCDC92, ZDHHC23, ARHGEF28, HCFC2, BCKDHA, ZNF37A, TJAP1, HSPBAP1, SRGAP2, RPS6KA1, HID1, CST4, CTSV, NSD1, PLEKHG1, TMTC3, DHDDS, TAGLN, MYH10, BMP7, KRT15, MX2, SBK1,
DENND4A, AK1, EIF4EBP2, PTPRE, HCAR2, FAM13C, ARAP1, SIRT1, OSTM1, DZIP1, TSC22D3, FOXC1, DEF6, PARP9, NOPCHAP1, VEGFA, FBXO22, TRPV2, SAMD4A, CEP19, POLR2H, PRTG, GALNT8, POLR2A, TINCR,
GRIN2C, PHF20, HRAS, MAP6D1, PHF3, NSG1, AFF1, ZWINT, CEP152, TOPBP1, CIC, PLEKHA5, ADCYAP1R1, MX1, PLIN4, WWP1, SPAG1, EPHB3, B4GALNT3, RGMA, GCC2, SPIRE2, CLSTN3, GPSM1, IL1A,
RTEL1, ITGA2B, CHAF1B, MXD1, SMIM29, IGF1R, RHEBL1, PIAS2, ZNF217, YEATS2, SLC49A4, KDM2B, ZNF700, GABRD, MYH2, ARFGAP1, TP53I11, HSD17B12, GALNT5, SEPTIN4, SLC16A12, SLC38A1, TUFT1, RAB7A, ZNF623,
NKX1-2, NFIB, IQCJ-SCHIP1, TYRP1, DUSP4, PGAP1, ALOX5, GPALPP1, SEPTIN5, PLXNB1, EID2B, GOLGB1, CD55, KLHL42, AGRN, TSC1, MAPDA, ANTXR2, KLHDC7A, ABHD17C, ZFPM1, TCF7, PPP1R15A, ANKRD13A, CDK13,
CCNB1IP1, CCDC82, TMEM131, NGRN, JAG1, GABARAPL1, GDI1, MUC2, SPTB, ZBTB44, SPMIP1, PLEKHA6, ANKAR, ITPKB, ZNF274, SPC25, PSME4, TRIM8, FOXS1, TNRC18, CEP120, KLC3, PLTP, ASTN2, LYZL4,
WASHC2A, NPHP3, MICAL2, ELF4, MTURN, PHLDA3, AREG, RAPGEF3, PSIP1, SMAD9, ZNF519, NOVA2, MAGEH1, PXYLP1, NCBP2, ALPK3, TSPYL4, YPEL3, VWA5B2, BEND7, SELPLG, FOSB, SYNE3, TTC3, SWI5,
KCTD11, DUSP6, ALG10B, PHC3, C5, MAFK, MYEF2, PRKX, NEURL1B, FBXO25, MAN2A2, ATF5, FLT3, IPO9, MOCOS, PSPH, TXNDC16, SPINK6, GXYLT1, POMZP3, FSBP, TMEM87B, SUSD6, COL4A4, IDI1,
TRAF1, HACE1, CDC42BPG, DHTKD1, BEX4, DNA2, ABCA2, WDR43, POU2F1, LAMC3, CASP4, PI4K2A, EIF2AK4, LRP10, NFKBIE, JAG2, GADD45A, LSR, FAM111B, RAB3IP, PLD3, COL27A1, ZC3HAV1, ARHGAP22, CASP6,
SERTAD4, EMSY, RASAL1, LHX2, ABCA12, HBEGF, SPRY4, ZNRF2, SLC43A3, TGFA, SVIL, CLIP1, DPH6, RUNX1, CLTB, BDNF, HIPK3, TBC1D1, RFK, AGAP3, ZNF430, GLTP, IRGQ, KDM4B, CFHR3,
DPY19L3, MAFF, ZNF658, PTPN3, BRCA2, ECM1, GPR87, CFAP74, PGF, UNC5B, LCE1F, PLXND1, CYLD, DMPK, MLC1, SNX10, FLOT2, MED12L, FLG, KRABD3, YIPF4, KIAA0513, ARAP2, USP11, FRMD8,
NUP62CL, APOBEC3C, EXT2, USP20, VOPP1, AMIGO1, DGKA, GNAI1, DCP1B, ATG13, BLACAT1, PTAFR, GABBR2, ZKSCAN1, SLC7A8, PURB, CCDC15, PRDM15, INAFM2, MAP3K10, GK, PKP4, EIF2AK2, FOXN2, ARAP3,
CCN2, PROCR, EVA1C, SCML1, LIMK2, KLHL5, RALGAPB, NCK2, KLF13, B3GNT5, MTCL2, ZNF433, DNAH11, FAM133A, MDK, SLC25A16, FAM110A, CSF2RB, ZKSCAN2, PRICKLE2, PMEPA1, RASL10B, P2RX7, ZNFX1, AFDN,
CEBPZOS, FAM228B, JUP, MBD4, CALCOCO1, BTG2, COL4A5, RGS12, MYNN, FHL2, EMX1, ZFYVE1, CHD6, ZNF195, CRYBG2, AIFM2, RB1, ZC3H7A, NOL4L, ATAD5, BMP8A, FN3KRP, FUCA1, FLNC, LAMA5,
GGT1, AKR1B10, URGCP, NFKB2, SYNJ1, ZNF256, REPS2, KPNA1, CSRP1, DUSP14, SGMS2, IGF2BP2, SSTR5, HUNK, EEIG1, PRR14, SERPINB8, SCN4B, RSPH3, MIMS2, BCL2L11, CLCA2, NEMP1, SNX2, VSIG1,
MYO6, SLC22A23, EPPK1, CAMK2B, MARCOL, STOX1, PTK2B, COL6A1, WWC3, F2RL2, PDK3, UNC45B, IL10RB, CLIP4, ZNF680, CCDC14, SNAPC3, CCDC149, RAB9B, SPECC1, SENP1, VAV2, FAM111A, RPS27L, CNOT6L,
ZSCAN25, BRME1, UNC13A, AHNAK2, IRF5, ADARB1, ATP6V0A2, AP3B2, KIAA0040, EPHA2, NAPSA, LONRF2, FITM2, RCBTB1, TRPM7, ARRB1, IL13RA1, AMER1, DNAJC5, SIDT2, ZNF84, TAPT1, DSCAM, DVL3, SLC2A12,
VAV1, STK39, MAP3K3, KCNG3, DDX59, CSTA, CD163L1, LAPTM5, TNIP1, RELT, FOXN3, ZNF605, ALOXE3, KANK3, DIDO1, SPMIP9, CD36, PODXL, TRIM55, IQGAP3, SNAI3, TMEM63B, GAD1, PPP1R13B, ANKEF1,
SLC31A2, NXPH4, STX16, PCLO, NOCT, ZNF367, SEPTIN14, SERPINB7, PPP1R16B, OPRL1, HAP1, NUMA1, KAT2B, SYTL1, RHBDF1, REV1, GAS2L2, WNT4, ZNF483, CENPU, BRIP1, MAPRE3, NBPF15, SLC35G2, SIRT2,
SRC, INKA2, EHBP1L1, MCF2L, PINLYP, RBBP8, DNAJC18, ABTB3, FBLIM1, FBF1, SUN1, PHTF2, PLEKHH2, TNFAIP1, SH3BP2, OTOF, TRIM2, SH3TC1, SMC1B, GCH1, EI24, CPVL, CELSR2, COBLL1, UBR1,
EPN3, ASB1, PTBP3, HPN, RAD51C, GRM8, RELB, GMPS, ADAMTS7, SLC60A2, RABGGTA, RIC3, WNK3, RIPK1, UNC5A, AEN, SLC25A45, ERC1, SUGCT, CCDC50, SLC35E3, TRAPPC10, SESTD1, FBLN5, ZER1,
FOXK1, KLHL30, MAGED4, INSYN1, TRPV4, CCDC171, DERA, PLIN2, AMZ2, LOC102724428, EXO1, METTL8, CTSH, OSBPL2, CMBL, ARMCX3, SERTAD2, TMEM253, HLCS, ZNF426, TTBK2, DNAJC13, IFNAR2, AVEN, PLEKHA1,
CST1, CGAS, ITPKA, GATA2, PID1, SLC12A7, SERPINB5, PRKCA, CREM, MAPK11, ANXA8L1, SSH1, CD82, DOK7, HDIP1, GPCPD1, ZNF563, PERP, LINC02798, NEUROG3, ZNF518B, RTL5, PER2, DEDD2, CEL,
ALDH7A1, CYP4F2, PCNA, METRNL, C21orf91, EGR1, FASN, NUDCD3, DIP2A, SLC12A6, JUN, FAM162A, INPP1, MAP3K21, CPLANE1, NYAP2, DOP1A, ZFP92, YES1, KDSR, RALGPS1, MFSD6, RAB29, MOSMO, STK24,
COL15A1, METTL27, ZNF512, SPRY1, PRXL2A, MAMDC4, OSBPL3, GARNL3, PRKRA, PPP2R5B, PPP1R12B, ZBTB10, SSPN, NEDD4L, FNDC4, ZNF425, RAD52, PLXNB3, ZIM3, TMEM40, RNF144B, KLRG2, DCUN1D1, PTPRB, LYRM9,
PPP2R2C, BTBD19, LRIF1, CPEB1, PAPLN, TYSND1, ITGA7, COBL, GOLGA3, IFNL1, ATP13A3, MSRB2, HSDL1, ACSF2, RMC1, POM121, EVC, RRAGD, TRIM32, ZNF385A, DNASE1, COQ8A, BLNK, MROH1, BLVRA,
SCHIP1, PPL, SOWAHC, MTCL1, DSC3, SGK1, STX12, RANBP2, STX17, MAP1LC3B, PXDN, SPDYC, ZHX3, CHKA, HUS1, DUSP12, NOTCH1, SHROOM3, APLP1, MGAM, HSPA4L, NACAD, PTGS2, OGDHL, LRP5,
SPTBN5, IKBKB, ATP9A, KCNC4, SMG9, PRODH, RNF114, LRATD2, CLCN4, MAST4, SMIM14, RHBDF2, PPP1R14C, CDK18, MON2, UPP1, RELL1, MC1R, MARCHF8, NEMP2, CD164L2, INTS15, CNNM3, IFRD1, ZNF343,
TNRC6C, TBK1, ASXL2, ETNK2, GREB1, CEP95, LIN7A, GRHL3, ALS2CL, FN3K, DRC4, SKAP2, LRIG1, SDC1, ZNF765, JCAD, SULF2, CHIC2, RAB33B, IGF2R, ITPKC, NDRG4, SMC1A, SOS2, HIC1,
DHRS7, CEP57L1, TNFRSF10B, TBC1D8, PLXNA4, NGFR, PHLDB3, ERCC6, ICA1L, USP48, GPR50, IZUMO1R, MED12, MAP3K13, KCNB1, FBLN7, NFASC, CLMN, CCDC93, ANKRD1, LTBP3, MARK4, CDK17, SIM2, PADI3,
NIN, FCHSD2, PSMD2, USP42, SLC4A11, FAXC, ATP6V1D, ZNF746, SLC9A1, DNAI3, GPD2, GBX2, NEK9, HMCES, SKIL, CEP295, ASAH2B, ATG16L2, ARHGAP31, STX3, GOLGA2, GNAZ, PLK3, PBX3, BUB1B-PAK6,
DRAM1, GPR155, PRKAB1, KPLCE, ARFGEF2, PTPDC1, SCAPER, MYH14, SHANK2, SNTA1, CRY1, APOBEC3D, ROM1, NKX3-1, KRT5, USH1G, NUAK2, ZNF117, PORCN, SEMA3B, HERC6, N4BP2L1, FGF18, DAB2IP, LZTS3,
ZNF185, ISCU, ZNF440, DCLK1, BBC3, DNMT1, MYRF, GLS2, CIZ1, SURF6, ASCC3, EEA1, CTNNBIP1, DSG3, NPIPA9, CFAP251, CEP85L, NUAK1, MORC3, ZFP62, CERS6, FIGNL1, ATF3, OXR1, MCM3AP,
EPB41, EFR3B, UTY, PLCXD2, CLRN3, PLEKHB1, DUSP16, EGR2, IFNAR1, NLRX1, PGPEP1, CEACAM1, POGLUT1, IQCN, FOLR3, KIF3C, RAB3GAP1, TTC13, KLK1, PDE8A, CHRM4, TEAD3, DPYSL4, PRPF40B, NECTIN4,
PLB1, DORIP1, MDFI, IL7, ANKS6, CLEC17A, CDIP1, SEPTIN3, TESK1, STING1, COL17A1, POGLUT3, POLE, CTSF, FCHO2, KRT17, ZCCHC8, E2F3, ZNF292, NPC2, IQCB1, WNK1, LMO7, NHSL1, HADHA,
IL1B, GALNT11, HIP1R, TOR2A, ZNF133, GIT1, HECW2, IRF1, CDPF1, PIDD1, STX6, URB1, RDH10, CEP164, BICDL1, TMPRSS7, IDUA, PLEKHA8, GPR153, C1D, TRIM26, ZDHHC9, CYLC1, NUDT11, FRZB,
RAI2, MYOM3, GSE1, CCDC90B, PRKCD, DNMT3A, TIMELESS, BORCS7, PSG4, UBE3B, SIRPA, LAMA1, EML2, NFKB1, ZBTB8A, H2AZ2, CATIP, BCL7A, ZBTB43, CD177, NTN4, AASS, TMEM217, NTN1, SGTB,
RIMKLB, ZNF324, GDPD5, NHS, FBXW8, INSYN2A, ACER3, SLC6A7, RALGDS, RABGAP1, TDRKH, CRB2, KIF21A, SLC2A8, CCM2, POU2F2, ZDBF2, CRAT, ZNF850, ARVCF, FAXDC2, BCL2L1, NINL, ZNF699, ZNF25,
GRAMD1B, BTG3, ITGA11, SASH1, RELN, SLC25A30, HES2, FBXO44, PHF10, CORO2B, POLGARF, RBMS2, PIGX, UBN2, GARRE1, RBPMS2, KBTBD8, MRPS6, ZNF550, TFDP2, ANKFN1, PRSS8, PCNT, ZNF564, C7orf57,
CRPPA, TLL1, TSGA10, TSPAN14, SNX13, ELAPOR1, PFKL, PLCG1, TRPC1, THSD1, SMG6, MTMR1, TULP3, IGFBP7, POLA1, TMCC2, R3HDM2, FZD5, RNASE7, ARHGEF4, ZMYND11, TIMM23B, RIBC2, IL4R, THPO,
AFF3, ZC3H12C, COL9A2, ANKRD26, CABLES2, ERO1B, TNFRSF10A, SEC61A1, MCM8, SPPL2A, C17orf107, VWCE, VCF1, WHAMM, CCDC62, TDRD7, OGDH, REEP2, KIAA0753, SLC37A1, NR4A3, MSL2, ABCA5, BACE1, CC2D1A,
KLF4, GAS7, COL9A3, MAP3K7CL, PDE4C, FCGBP, PXDC1, MYLK, CNNM4, REV3L, EFNB1, SEPTIN10, RAB23, RAD9A, FSCN1, SNAI2, ZNF354C, ZNF12, ICOSLG, CERCAM, CFAP410, LPIN3, CYP2U1, ANKRA2, CRAMP1,
PDZD4, CLEC16A, TCP11L1, NDRG1, POU4F1, ACER2, YBX3, CENPP, PLEK, ZNF423, MINK1, TJP1, CASP8AP2, TRIM22, PSTPIP2, DGKE, CCP110, ABCA7, STXBP2, OPTN, FLII, TRIM36, SIAE, CYFIP2, MICALL2,
TMEM181, CYTH3, ZNF721, ZNF442, CNN1, ULBP1, NINJ1, RNF169, FAM222A, ZGRF1, SRGAP2B, AMH, SMIM10L2B, KLF11, MASTL, RIN2, PHIP, C1QTNF2, CRABP2, ZNF219, MYO9B, YPEL1, MOB3A, MINDY3, TNFAIP3,
MPZL2, IP6K3, SENP5, P4HA2, MAP4K2, ATP2B3, MPHOSPH9, TTC39B, TRMO, SACK1H, ZNF266, MEF2A, BCAM, UXS1, PGM2, TMEM168, NATD1, USP15, SHANK1, TMIE, INPP5D, SOX7, STPG1, WDR7, PYGO1,
SPATA31H1, IGIP, RNF168, HMCN2, BLM, FAM120C, F8, STK17A, ABHD4, EHMT1, ABHD15, CASP10, DENND2C, MYBL2, KITLG, PEAR1, PITPNC1, RRM2B, MEIS3, ZNF28, INPP4A, IGF2, TRMT9B, LHX3, GNA15,
APAF1, PABIR3, CAVIN2, PBLD, F2R, PCDHGC5, LIN54, ZFP36L2, CEP43, ZMAT3, SNX19, SYT12, CCDC69, SLAMF7, PCMTD1, TRIM35, EXOC3L2, ZNF44, GREB1L, RUFY2, MANBA, MRAS, S1PR3, GAK, FBH1,
BLCAP, VPS13C, ARHGAP21, HIP1, GPD1L, C5AR1, EPAS1, TJP2, CRMP1, ACTA2, DTL, BCLAF3, SLC48A1, RNPEP, ANGPT4, LCE1C, XPC, SDSL, MED22, PRKCH, CADM4, NDUFAF5, CEP76, RASSF3, PLEKHM3,
GAPVD1, DPF1, TP53INP1, DONSON, HHAT, PLD5, EHHADH, PALD1, C11orf24, SESN2, RAP2B, KRT36, ASAH2, TTC21B, RHBDL3, SNRNP27, STARD9, ADCY6, EPS8L2, RYK, WNT9A, ACTBL2, RMI1, TIGAR, BLOC1S2,
ZNF714, DIP2C, RNF19B, CCNG1, MERTK, SIPA1L3, ARRDC4, CCDC8, TNK2, DDB2, GPR137B, EPB41L5, AIF1L, RBAK-RBAKDN, ALOX12B, NHLH2, CCNE1, TMEM98, FAM171B, POU3F1, BBS1, TMEM200A, PPM1A, SYNM, FOXL1,
RALA, ABL2, SUPT7L, ZNF473, AGTPBP1, ULK1, KBTBD2, MCCC1, ZNF383, OAS3, ZNF451, WIPI2, CXCL8, WASF1, TRIM23, UAP1L1, TMOD2, CEMIP2, NPTX1, TGFBRAP1, MAPK8, TMX4, ZNF875, PACSIN3, SESN1,
DYRK1A, ORAI3, IVL, GPR3, DLGAP4, EVI5L, GCFC2, NSD2, MAPKBP1, PDE4D, PARP16, SMTNL2, ATP11B, TMEM68, VPS41, RYR2, NIPA1, MRPL39, ARL8A, MFAP3L, EPM2AIP1, TP53INP2, FBXO2, SENP6, CREBRF,
CDCA7L, EXO5, AKAP12, ITFG2, DMTN, RASSF4, DDX50, AP4E1, ARG2, ZNF595, LIMS2, ZNF540, RTN1, INSR, FBN2, EFNA1, GRTP1, PPP1R3F, BCL6, SPATA7, MTA3, P2RX4, OSBPL1A, GAREM2, BTN2A2,
HSPA12A, CFLAR, UBE2G2, AMIGO2, MYORG, MAFB, DDIT3, HNRNPH3, YPEL5, TP53I3, KLHL6, SHC4, GALE, LARP4B, ZNF337, PTPRU, LANCL2, APLF, MTAP, ETV4, FAM168A, SCN3B, KCNH8, PARD6G, STXBP1,
TMT1A, TENM4, ATRX, C2CD2, FAM90A12, CUL9, GLE1, CACNA2D2, MDFIC, CLCC1, PLCXD1, BRWD1, PDE4A, CDH10, CLN8, PRPF8, MAP3K9, ZC3H6, ABAT, PPP1R13L, PARP10, ETV5, IL18, KIFBP, LRRC57,
RETREG1, FGFR3, SCARF1, TPPP, CLIP2, GZF1, NDE1, PNKD, PRKAB2, TRIM3, SLC5A3, CHRD, CNTLN, APLP2, MICALL1, BTBD10, TBC1D2, ZDHHC21, NT5E, ICAM1, TAF3, TRAF4, LZTS1, TMEM25, MEAK7,
ACACB, SNCB, KNTC1, RAET1L, GAB3, KSR1, ETV7, SENP2, DENND4C, TMEM52, FST, IL1RAP, CAMSAP3, ZBTB38, SLC25A36, ZNF695, PPM1D, ADNP, FBXW7, RAB21, CRACDL, RUBCN, SLC36A1, E2F8, CBFA2T2,
WHRN, TRANK1, PLXNA2, FSTL4, EIF4E3, RINL, SPTAN1, HAUS6, ACAD11, NADSYN1, CASZ1, XDH, VPS39, HECA, STAU1, POLH, LNX1, DPY19L2, USP30, TMEM154, WDR37, ADRB2, SOS1, SCAF4, NGB,
DTX3L, PDE2A, NPRL2, UBASH3B, CD83, ARFGEF3, ZNF561, PAXBP1, ABCG4, FDXR, GRAMD4, RAB27A, VPS37D, C10orf67, PLSCR4, IGDCC4, RAPGEF1, EPB41L4B, C22orf23, PHYH, ATOSA, ZNF586, ATF7IP, ZNF79, ZNF441,
GPNMB, ARC, TYMS, MOB1B, ZNF862, PHRF1, MRE11, ZNF41, RDH13, KIAA1586, ATG4A, TRAF3IP2, NUPR1, LCE1E, ZNF672, USP53, CSNK1G1, POLK, ATP1B2, BTN2A1, SMCHD1, ZNF770, KRABD5, VPS16, LGALSL,
ZBTB5, ZBTB34, NDOR1, STARD10, LRRC20, KRT71, KRCC1, ZNF654, DHRS2, SUMO2, TANC1, RASGRF1, GOLIM4, DUSP5, TMCC1, GNAS, PANK1, CLDN1, ZNF275, B4GALT6, DYRK3, MANSC1, BEX2, TICRR, MORC4,
FERMT1, RBM38, PPP2R3B, PMAIP1, ALDH1L1, SYSRN

Down-regulated or lower (1016):
ZNF581, FZD2, DESI2, CGB8, DACT1, ENO1, TNFSF9, RPL5, KARS1, PLCE1, SETD5, GSTT1, CREB3L3, CRTC1, ANP32A, TPCN2, XYLT1, SLC6A12, CBX6, FMNL3, DEPDC1, LEPROT, INTS10, CCN5, UACA,
GUCY1A2, REEP5, TTLL7, EBPL, CILK1, CDC27, IGSF10, DPYD, PPM1E, SLC6A6, MPHOSPH10, C1QBP, SLIT3, COL6A3, TMUB2, DOCK10, ARL6IP1, GDF10, KRT81, VAMP1, SYNCRIP, DAB2, C8orf76, KDELR3, EHBP1,
RSBN1, ZNF215, SENP7, ZNG1E, SYT14, SCO2, MYH9, HAND2, VARS1, GTF2H2C_2, PRKCA, KIF20B, RPP25L, MIIP, EML1, MECR, SPATA6, HMGCR, NOP2, NIFK, ACTG1, GLRX5, CDH11, DHCR24, DERL1,
VIM, PUS1, EDARADD, TWIST2, CDC42BPB, PTPRK, BCAT1, CPNE8, SEC13, ANKRD50, ST3GAL5, FGGY, OSBPL10, ADAMTS1, MYPN, TFG, DDX28, RHOBTB3, FOXP1, CAMK1D, TRADD, MYBBP1A, SNU13, DHODH, CRYBG3,
ANP32E, GPAT3, GABRA3, ENPP2, SCG2, FAM91A1, PLK1, HMGA1, DEPDC5, RNF215, SIGMAR1, MEST, MMP16, UTP14A, METTL3, EYA4, FLNB, HSPA1A, ZNF501, KANK1, AGFG2, KNOP1, PSAT1, KIF26B, ST3GAL2,
GCSH, RTL6, SRSF1, GPRC5B, SRSF8, EFNB2, HSPA1L, MATCAP1, HEATR3, ULK4, AARS1, UGCG, WDR3, CYP27C1, SEC23IP, ADSL, GLIS3, RRP12, NRG1, ADD2, SAMD9L, SEMA5A, NOLC1, FLRT3, RPS18,
HOPX, PAGR1, EHMT2, ID2, KIF2C, INHBA, MAP3K8, MAP4, JPH2, AOC2, PCK2, CLPTM1L, FPGT, SLC35G1, IDE, KCNS3, CDC20, HAGHL, DCLK2, LRRC23, THAP11, MTHFD1L, SP9, ST3GAL1, CMKLR2,
NFIX, YY1, SLC7A5, PARD3B, SPATA4, LYST, TWNK, NOL3, IQCK, POLR3H, IL2RB, EFNA2, FASTKD1, TYW2, NOB1, PATZ1, RSPRY1, RADX, ANKRD34B, ATOH8, ADAMTS16, VCL, BRD2, FMNL1, PSMD7,
CXCL12, CD34, KIRREL3, UBE2O, KIFC1, MARS1, CLCF1, TARS1, CDH18, NPAS3, ITGBL1, GOPC, CD58, USP54, DMAC1, RPL3, RPL9, MRPS18B, CDKN1B, THBS1, ANK2, ANKRD28, TEX15, CMSS1, CCL5,
PDP2, SQOR, ICE1, RBMS3, PTRH2, ELOVL6, PTGER2, TLL2, TAMM41, LARS1, GCLM, PSD4, SEC24C, NIP7, PDLIM2, TBL1XR1, CPOX, EWSR1, AOPEP, MACIR, PDZD8, TRIM26, KAT2A, TNIK, SIPA1L2,
SMDT1, B4GALT1, STON2, COL1A1, PYCR3, SLC35D2, RASA4, PRKAA1, LIAS, HECTD1, ASB13, MOK, IL24, CCNA2, ANXA7, DDX49, ATP2B1, PIP4K2A, NRXN3, TLN1, CAMKK1, TLCD2, NBEA, NDUFB9, HSPA8,
TOX, EVI2B, TACSTD2, PGM2L1, KDM5D, SH3BP5, NOTCH2, NME2, SNTB1, MAP3K5, H1-2, PRMT3, TRIB1, SEC14L3, GSTA4, SLC4A7, ACSL5, SLC7A2, KPNA2, TK2, ATP6V0D1, DNAH5, GALNT9, CKLF, FTH1,
VPS4A, SPOCK1, ZC3H7B, PTN, ZBTB22, SQLE, NID2, CCDC9B, CYRIA, ENPP4, NALCN, RPUSD3, FKBPL, OTUB2, TRIB2, SF3A1, TRPS1, MSN, SCD, NSUN2, ERBB3, FAM167B, NTF3, RIMS2, MAP2K6,
UFSP1, TMEM51, LRRC8B, BASP1, TNFRSF9, LRRC8D, ANPEP, DARS2, STAC, NME3, ZNF580, ADAM12, SFI1, PPAN-P2RY11, MEIS2, GNG13, CCDC88C, GTPBP3, TAPBP, STK32C, SMAD6, BAHCC1, FGFBP1, MTRR, PPP1R35,
TRIO, L1CAM, POPDC3, PINK1, ZFHX4, GNL3, KIAA0586, WARS1, SAPCD2, SLC16A1, EPRS1, CLTC, PSKH1, DAXX, GAREM1, DNAAF2, PNPLA3, RNF145, UTP6, RAI14, CLMP, FBXL13, BICC1, MLKL, SLC8A1,
OGG1, SERPINB2, WDR25, EFHD2, CHMP4B, XAF1, KCNMA1, IL15, LOXL2, TBL3, TRIT1, ADAM9, NCOA3, LGALS3BP, NAGLU, CDYL2, SLC25A10, PXMP2, PDGFRL, SATB2, SLIT2, SH3RF2, DPH5, FUBP1, EYA3,
CAVIN1, MMAB, CPTP, MAPK12, NME7, CAAP1, NPRL3, PITPNM2, NTRK3, PLAA, CPM, GLIS1, NEK10, AK3, SLC7A6OS, LRRC7, MTMR3, HOXB6, CLDN12, COL8A1, TANGO6, PEX2, PIR, RCC1, EDIL3,
RORA, COG8, LDLR, TNFRSF19, PTPRM, MAL2, NRP2, STEAP3, KPNB1, MYH15, RNF150, TSPAN12, GPBP1L1, NUTF2, JAM2, AKR1B1, KSR2, PTP4A2, COA7, KMT2E, PGLS, RBM3, GALNT15, GPR162, ASB5,
FLT4, GRIN2A, UBP1, NRP1, ASCC1, PPRC1, CCDC18, RBM28, SRPX, AK5, CHST7, GPC6, ARL4D, TMEM150A, TSPAN13, CLIC1, CCL7, RABL2B, CDH6, KLHL4, PAPOLA, MVP, SOX9, CUTC, PFAS,
RNF139, FN1, PLAC8, SIM1, BOLA2B, H2BC5, TBKBP1, CARMIL2, ARHGAP18, ARHGAP17, PTCD3, IFI27L1, POLG2, CRYBG1, ADAM19, RAB42, TFRC, HMMR, CENPE, TRPC4, ATP5MC1, H2BC12, IL27RA, UTP4, ZHX1,
PARVB, RTL1, ARTN, BRD9, HSPA1B, CLDND1, EEF2KMT, LYRM7, DHRS11, SEMA7A, LAMB1, FUT8, FTO, CDK15, MACROH2A2, ALKBH4, DNAJB4, PSMB9, TBL1X, MAGI3, CREB3L1, AGPAT1, FASN, APOLD1, WDR46,
ZBTB12, AMMECR1, SNX18, WNT5B, APBB2, DUS2, HSP90AB1, RIOX2, TBC1D31, CTCF, ENDOD1, CD70, FKBP11, SPDL1, CREG2, MRPS16, FJX1, ZNF502, NOL6, SLC25A37, HIRA, HOMER2, STX1B, ITGA5, ASIC1,
LOC102724560, BCS1L, YWHAH, NQO1, PALS1, RUNX2, TANC2, CASTOR1, CCT5, TENM2, NUDT3, MPG, MOGAT3, KDM1B, SLC10A7, ANOS1, ABHD14B, AP1G1, ANK3, PUM3, SS18L2, PABPC4, SH3D19, PTGFR, CACNG4,
EEF1A2, ARHGAP29, G0S2, CCDC85C, RTCB, SLC16A2, NREP, FIGN, AARSD1, ABCE1, TM2D2, FBXO7, PPM1H, C1orf174, ALPP, DHX38, GALNT14, WSCD1, SEMA3A, ZBTB9, SUPT3H, PTGER4, STRA6, TRIM6-TRIM34, COLGALT2,
WDR35, PUSL1, NEXN, STXBP6, CDH13, NIPBL, VAT1L, SP8, BCAR3, PIF1, ARSJ, PAX8, TSEN2, PRR14L, ARHGAP11A, ATXN1, HEATR1, NOG, NTNG2, RPGRIP1L, FHDC1, FBXO4, CFH, S1PR1, DCAF13,
ITGA1, ATAD3B, AKR1A1, MT1X, TERF2, ABI3BP, NAE1, NDUFAF3, AMDHD2, CFAP263, CLIC4, ZNF19, ST6GALNAC3, NEGR1, TBC1D25, PTPRG, SOBP, TMEM144, NKTR, NOC2L, CACNA2D1, GPSM3, H2AC6, KIF13A, TFPI2,
NRDE2, HDAC1, MPHOSPH6, RUMY2, TLK1, ABCG2, CEP97, HHIPL2, BTN3A2, CSMD2, CRYZ, SH3KBP1, DXO, DPYSL3, SND1, TIGD5, ETS1, TRABD2A, ZBTB18, ASPM, RHBDD3, C3, CLYBL, CAMK4, TMEM178B,
SGO2, TMEM209, ADORA2A, SYT12, PLCXD3, PPT2, TIAL1, OLFML2B, MT2A, STXBP4, PHF23, STAMBPL1, SLPI, XRCC3, WASHC5, FOXG1, SCRN2, DTD1, FBXL8, EIF4A1, EFR3A, EPHB1, TBC1D4, RABGGTB, NOP9,
PLEKHG4, P2RX6, FHOD1, OXTR, NELFE, MVB12A, VTA1, IGFBP5, CHCHD1, CDCA8, CDC37L1, CARD6, BMS1, SSTR2, SLC6A9, PRR11, HEATR6, LRRFIP1, MON1A, PDF, ASAP1, RIPOR1, BZW2, PSMB10, RTKN,
PRR16, MAT2A, KCTD15, SCGB1D1, ACKR4, ZMYM1, DCBLD2, CKS2, ALDH3B1, EIF5AL1, SFXN4, TENT5A, SYTL2, TRMT10C, ZZZ3, HAS2, THADA, WNT2B, PFDN6, INPP4B, MECOM, UBE4B, LYPD1, RTN4, SPOCD1,
RASGRF2, PAICS, MMP13, LRIG3, ATXN1L, OCLN, PDCD11, CUTA, ADGRB1, TFPI, SH3BGRL, GEMIN4, CCBE1, NSMCE2, CITED2, NCDN, CDCA2, ARHGAP6, IGF2BP1, SMIM30, TGFBI, LGR4, MAD2L1BP, TRAPPC12, TENM3,
ZNF827, ETV6, TRIM16, PDE1C, XPNPEP3, WNT5A, C8orf58, AK1, EVA1A, CHN1, WDR77, HMGCS1, BIRC5, NHSL2, FTSJ3, GJA1, PPP2R2B, PRKD1, XBP1, NSUN4, THRAP3, ASNS, ABLIM1, NRF1, C1QTNF6,
TIAM2, MED26, SF3B3, GFOD2, COL5A1, GULP1, MYO10, ZNF503, VCP, SEC14L1, IQSEC1, AURKA, TTC38, ZNRF1, ATAD3A, AGPAT4, JAGN1, REX1BD, SFRP1, CDH4, IFT74, PHLPP2, NPM3, NAT14, CHD3,
JAK1, SNCA, DOCK3, ALX4, RRP9, TMED6, SHISAL1, SPAG9, FRAS1, ZDHHC6, ADAMTS12, CDA, MAML2, GCNT1, GTPBP6, TRMU, GLMN, VEGFC, SPCS3, CYB5B, ECD, LRP6, SLC39A7, PEG10, RGS7,
GBP2, TNFRSF21, IARS1, KLF7, B3GNT9, EDC4, IFI6, CHST11, MUC1, ATG7, PDGFC, DYSF, PTPRF, PPP1R9A, NUP98, KLHL17, RARB, CCDC80, PRMT7, STEAP1, PELI2, CNIH3, HOXB3, STC2, PANX2,
TRERF1, ENOX1, GLS2, NOC3L, HMX2, PSRC1, COL5A2, YDJC, DFFA, THUMPD3, NLN, HSPA5, H3C7, TRABD, AOC3, EVI2A, PKM, DYNC1LI2, WWP2, COPS7A, ATP2B4, HLA-B, PPARG, GRWD1, DOP1B,
CCDC6, SREBF1, RAI1, CDH2, LOX, LDHA, HSD3B7, VPS52, ARHGEF7, SDF2L1, MYOF, CFB, IFRD2, PIANP, GTF2H2, ZDHHC3, DLGAP5, ARMC7, NCLN, NUP50, FBXO32, GTF2H2C, RRP7A, DPH2, STIMATE-MUSTN1,
KRABD2, KIAA1549L, TSR1, PNMA2, RNPEPL1, RRS1, SEMA3C, CCNB1, FZD7, DBF4, KAT6B, SOCS5, PRICKLE1, SEMA3D, TMSB4X, CDO1, SBF2, TRIM65, G2E3, DNAJB12, AKR1C3, ZNF512B, SRMS, CHST6, SYNGAP1,
CCDC28B, ITGA3, MMP2, BOP1, ALCAM, MTSS1, ADAT2, ZNF18, ADRA1B, TOMM70, FMN1, MCU, KCNC1, SPARC, KCMF1, PYCR1, ALDH18A1, NIT2, RSL24D1, ITGA4, AREG, RGS4, EXOC3, POMGNT1, KDM4C,
ANKRD52, ARHGEF39, IPO4, CMTR2, SLC38A7, LLGL2, MIURF, MMP12, CCNJL, ARL4C, TFAP2A, IL31RA, PDE4B, PBX2, ATF6B, TNNC1, SEC22C, TIMP3, MRTO4, E2F4, HOOK2, WDR17, CLUH, PPIP5K2, DSC3,
IST1, NF2, TMEM65, TATDN1, ADORA1, HOXB2, MRPL12, PCYT2, ADAMTS2, CDCA3, KCNQ5, PHAF1, THOC5, ARSA, DNPH1, PES1

Gene set: GSE219274,GSE219276 0 V 1 DOXORUBICIN HUMAN
Study: GSE219274, GSE219276
